Organism: Mus musculus (genes given as human orthologs)
Source: Harmonizome dataset RummaGEO Gene Perturbation Signatures
Set type: gene perturbation
Association: gene-gene perturbation associations by differential expression of genes across RNA-seq samples from NCBI GEO
Measurement: gene expression by RNA-seq

Increased expression (48):
- RNMT (RNA guanine-7 methyltransferase)
- RPS21 (ribosomal protein S21)
- GINS1 (GINS complex subunit 1)
- CISD2 (CDGSH iron sulfur domain 2)
- NOG (noggin)
- NLE1 (notchless homolog 1)
- PSMG2 (proteasome assembly chaperone 2)
- MORF4L1 (mortality factor 4 like 1)
- SMS (spermine synthase)
- NR0B2 (nuclear receptor subfamily 0 group B member 2)
- ENY2 (ENY2 transcription and export complex 2 subunit)
- HNRNPA1 (heterogeneous nuclear ribonucleoprotein A1)
- AFP (alpha fetoprotein)
- BCAP29 (B cell receptor associated protein 29)
- SRSF9 (serine and arginine rich splicing factor 9)
- PRSS16 (serine protease 16)
- HNRNPA0 (heterogeneous nuclear ribonucleoprotein A0)
- MSH3 (mutS homolog 3)
- DHX9 (DExH-box helicase 9)
- RIDA (reactive intermediate imine deaminase A)
- NOB1 (NIN1 (RPN12) binding protein 1 homolog)
- LAPTM4B (lysosomal protein transmembrane 4 beta)
- GABRD (gamma-aminobutyric acid type A receptor subunit delta)
- CCNB1IP1 (cyclin B1 interacting protein 1)
- KLK4 (kallikrein related peptidase 4)
- KLHL32 (kelch like family member 32)
- C8orf33 (chromosome 8 open reading frame 33)
- BCO1 (beta-carotene oxygenase 1)
- SANBR (SANT and BTB domain regulator of CSR)
- RTF1 (RTF1 homolog, Paf1/RNA polymerase II complex component)
- PUS7L (pseudouridine synthase 7 like)
- PON1 (paraoxonase 1)
- EIF2S3 (eukaryotic translation initiation factor 2 subunit gamma)
- SLC66A2 (solute carrier family 66 member 2)
- NUP85 (nucleoporin 85)
- NCMAP (non-compact myelin associated protein)
- USP46 (ubiquitin specific peptidase 46)
- GRHL3 (grainyhead like transcription factor 3)
- SLC35A1 (solute carrier family 35 member A1)
- PROP1 (PROP paired-like homeobox 1)
- CBX3 (chromobox 3)
- FAM133B (family with sequence similarity 133 member B)
- ATP5F1E (ATP synthase F1 subunit epsilon)
- TSNAX (translin associated factor X)
- SRD5A1 (steroid 5 alpha-reductase 1)
- NCF4 (neutrophil cytosolic factor 4)
- ANKRD29 (ankyrin repeat domain 29)
- ATP5MC3 (ATP synthase membrane subunit c locus 3)

Decreased expression (42):
KIF13B, FZD6, ART4, IRF2BPL, CHD3, TNFSF10, ZFHX2, ARHGEF12, CEP85, REXO2, KCNQ3, TMEM74, VWA5B1, RPS27A, ZBTB4, DOCK10, C1orf162, RPLP0, MACF1, PRKCA, RPL30, RASSF4, TRIB2, PLXNC1, TNRC18,
KMT2C, PHC3, FARP2, WDFY3, CDC42BPB, SERINC3, KMT2E, SERTAD2, EXTL1, PTPN14, IDUA, DRC11, TSC22D1, PHF24, MMD2, CHD9, ZNF436

Gene list: GSE181589_2_v_0_spred1_mouse
lsk spred1 wt cml mice leukemic stem cells (lsk) lin sca 1+c kit+ strain background c57bl/6 /variation vs lsk ec spred1 ko cml mice leukemic stem cells (lsk) lin sca 1+c kit+ strain background c57bl/6 /variation (RummaGEO, )
Study: GSE181589
Link: https://rummageo.com/term-search?q=GSE181589
